# cerebral palsy DOID-1969 human GSE11686 sample 912

Organism: Homo sapiens
Source: Enrichr library Disease Perturbations from GEO
Set type: genes differentially expressed in disease samples or models against controls
Resource: http://www.ncbi.nlm.nih.gov/geo/

Up-regulated or higher (381):
PTGES3, BHLHE40, ARPC2, ITIH4, VBP1, PABPC4, RPL31, TRMT112, RPS27L, RPSA, SH3BGR, TPT1, ALDH9A1, NPIPA1, MATR3, RPL41, PKD1P1, YBX3, PPP3CA, RPS26, RPL36AL, MIR22HG, PPP3CB, BIRC2, RPS23,
RPS13, CALM2, SELENOP, RPS19, CXCL14, PGM1, PPP1CB, IPO7, DDX17, CACNA1S, CDC42, UQCRB, ALPK3, AKR1C2, BMI1, ZNF106, VAPA, PSMA3, KIF5B, GSTM2, PCNP, SEPTIN7, ANXA7, NDRG2, TNNT3,
PDLIM3, TNNI2, ERH, SRPK3, TMOD1, MYOZ3, MYL12B, MYH1, DCN, PTP4A3, HSPB3, SGK1, SETD3, RPL17, SF3A3, COX17, RPL34, RPL39, PFDN5, RCAN2, NEB, NARS1, LDB3, ST13, G0S2,
MMADHC, RAB6C, MYL5, TMEM38B, COL3A1, LGALS1, CAB39, GTF2IP1, RPL13A, COX6C, GPD1, FN1, HNRNPA1P10, SYNM, MED13, CACNG1, SRSF5, LAPTM4A, PSMB1, TPM2, MAP7D1, RPS12, HSPB8, KPNA3, RPS24,
MYL1, AKR1C1, SRP14, FILIP1L, FOS, APOBEC2, NEDD4, LOC653513, RTN4, RPL24, RPL28, ACTC1, CSDE1, CAND2, TTN, NDUFC1, FSTL1, FBXO3, EEF1A1, S100A4, STBD1, ABLIM1, HSPA2, SARAF, RPS4X,
PALLD, NEK7, RPS25, SELENOW, CCNI, MYL12A, CASQ1, HBA1, ANKRD10, C1S, ATP1B1, KLHL41, EIF4B, CACNB1, FEZ2, CUTC, PSMD6, RPLP2, PSMC2, TOMM7, PFKM, RPLP0, DNAJB4, FHL2, MYO18A,
PPP1R3C, TRDN, ARMCX1, RPS20, RPS17, HSPB7, NGRN, CAPN3, RPS6, OLA1, PHKB, PAM, PTP4A1, AKTIP, PTP4A2, CCDC69, PPP1R3A, BHLHE41, FBN1, CD63, DDN, EEF1B2, HMGB1, MFAP5, RYR1,
MYOT, RTN2, PLN, LIMCH1, RPL27, RPL4, PSMB5, RPL9, HK1, RETREG1, RPL5, GOLGA4, TAF7, RPS27A, MYH2, NDUFB1, APOD, NUCLEOLIN, ATP5ME, GSTM1, FYCO1, FAU, PPP1R2, THBS4, USO1,
PGK1, NACA, MICU2, RPL3L, FHOD1, KCNS3, KLHDC2, NOP53, RPS3, PRKAR1A, RAB5IF, CA3, SLC38A2, IGFBP5, HSP90AB1, COL6A3, PADI2, H3P6, CDK2AP1, ATP2A1, NBPF15, RPS7, IGFBP6, UBE2E1, MORF4L1,
RPLP0P6, SYNE2, UBE2E3, RWDD1, PEBP1, EEF1A1P9, MAPK6, PPP2R3A, ARPP19, ZNF91, GSN, PSMD7, RPL23, PHTF2, PSMC1, TOB1, CNBP, PDLIM5, ATF4, LDHA, HMGN3, ADSL, KTN1, CAPZA2, MORF4L2,
PRDX1, RTRAF, EEF1D, ART3, CAP2, TPM1, NIBAN1, AK1, FBP2, BTBD1, MLLT11, RPS14P3, RHOBTB1, HNRNPK, S100A6, HNRNPA2B1, CLIC5, MYBPC2, UGP2, RRAGD, NAA50, SRP9, QARS, RPS15A, RNF11,
PDLIM7, NBPF10, MXRA7, ACTN3, ARL6IP5, HSPA1A, EEF2, GAMT, PVALB, EIF3L, GBE1, MYOZ1, HSP90AA1, TMA7, TLE5, DDX1, EIF4H, EIF4A2, CIRBP, EIF3E, CALM1, RPL12, ITGAV, MYBPC1, RPL13AP6,
HSPB1, APIP, MYOM1, FXR1, RPS8, RPL7, SLIRP, OSBPL1A, DUSP1, AGL, PCMT1, ANOS1, RPL22, NXN, NSA2, NAP1L1, IER2, PCBP1, MYL11, H3-3B, RBFOX1, AP1S2, MLF1, LINC00312, CD99,
FKBP3, WWP1, PSMC6, SYNC, XPO1, OAT, SYNPO2L, RPS29, DDX5, KIAA0232, RPL18AP3, EEF1A2, ATP5IF1, PHYH, ANXA2, RPL37, RNF115, RND3, MBNL1, EIF3G, RPL6, VIM, ZBTB20, ENTREP1, BIN1,
TNKS2, TSPAN3, HOMER1, TRIB1, MEF2C, PFN2, DCAF6, RHOQ, FRZB, RPS21, SVIL, RBM39, POPDC3, SUMO2, RPLP1, CFD, COL1A2, REEP5, PARK7, PKM, TNNC2, BCL6, RPL3, DPP8, GOLGA8H,
SERINC1, HBB, FDFT1, DEK, ALDOA, USP47

Down-regulated or lower (219):
VDAC3, EMC3, ACTA1, IDH2, A2M, UQCRH, SLC25A4, ATP5F1C, PPIF, OGDH, ECI2, CRYM, POLR2J, SMPX, DGCR6L, NDUFV2, GATD3, MGLL, NRAP, COQ9, ACO2, UQCRFS1, PYGM, VDAC2, HADHB,
CKM, GHITM, MYL3, MYH7, CAV1, HSPB6, GPD1L, ATP5PO, SH2B2, BSG, GYG1, NDUFB5, CASQ2, CYC1, SIRT2, HLA-DRA, NDUFS8, S100A10, CD93, DLST, HAX1, NDUFB11, MYOZ2, COX4I1, RAD23A,
MB, CD36, RPS5, SLC25A11, NDUFS3, COX6B1, AOPEP, MDH2, HADHA, PDK2, RETSAT, ECHS1, NDUFA8, SDHA, ATP5MG, RHOB, ACAA2, ASS1, COX5B, ECH1, ALDH6A1, COX8A, CYCS, CRYAB, LPL,
RGS5, ATRAID, NDUFS4, GAPDH, MT1E, TNNT1, ETFA, CS, SPAG7, ZBTB16, RPS27, COX7A2, AQP1, ACADVL, NNMT, FABP3, ATP5F1B, SPARCL1, ALDH2, HLA-C, MT1HL1, PTTG1IP, SLC25A20, UQCRC1, MFN2,
DCXR, NDUFA13, TNNC1, IL32, PHB2, NDUFS2, SEC31B, IFITM3, UBC, TST, TNNI1, HMGCS2, CHKB-CPT1B, MLYCD, MYH6, RPL32, LDHB, UQCRC2, TIMM8B, MYL6B, PREB, EIF1, PMP22, DBI, FHL1,
NDUFA10, RPL36A, GOT2, VDAC1, ECHDC3, UBB, OXA1L, UQCR10, ACSL1, NME1-NME2, FABP4, FABP5, MRPL12, COX6A2, GNG5, NIPSNAP2, MKNK2, TUBA1B, CSRP3, TMEM70, ATP5MC3, USP13, TSC22D3, EIF3K, LOC100505584,
TPM3, ATP5F1A, MT1F, AURKAIP1, ATP2A2, NDUFV1, SLC25A3, ETFB, CHMP1B, ITGB1BP2, TCAP, GLUL, HLA-DRB1, ATP5PB, UBA52, SDHAP1, TMSB10, ATP5PD, MT1H, CKB, MT2A, COX7A1, CFL1, GOT1, IMMT,
MDH1, CKMT2, HUWE1, FTH1, TXNIP, NDUFA9, CD74, ACTN2, ATP5PF, IGF2, SUCLG1, PFKFB3, RTL8C, ATP5MC1, PTPRO, HLA-DRB5, GPX3, CYB5R1, CHCHD2, RPL8, RPS15, COXFA4, MPC1, CEBPD, ETFDH,
GABARAP, ADM, PDLIM1, EPAS1, ACAT1, UCP3, NDUFS1, COL4A2, PDK4, HSPA8, COX5A, LMCD1, MT1X, GSTO1, MYL2, B2M, COL4A1, PPP1R1A, UQCR11

Study: GSE11686
